CPC014 PC3 24H-st4062971-10.0
Homo sapiens, Enrichr library LINCS L1000 Chem Pert

Set type: genes differentially expressed after treatment with a drug or compound
Resource: https://clue.io/

Up-regulated or higher (7):
ANKRD12, CD81, CLN3, EP300, IGHM, NOS3, RFC5

Down-regulated or lower (5):
- ABCA5 (ATP binding cassette subfamily A member 5)
- ABCA6 (ATP binding cassette subfamily A member 6)
- ADGRB3 (adhesion G protein-coupled receptor B3)
- SEC61A2 (SEC61 translocon subunit alpha 2)
- SNTB2 (syntrophin beta 2)
